Gene list: Bcl9/9l APC-KRAS Bcl9/9l Knockout GSE60837
Species: Mus musculus
Database: Enrichr library RNA-Seq Disease Gene and Drug Signatures from GEO
Study: GSE60837
Set type: genes differentially expressed between conditions of a GEO RNA-seq study
Resource: http://www.ncbi.nlm.nih.gov/geo/

Up-regulated or higher (499):
Lypd8l, Gpr15lg, Pclaf, Bnip5, Bkgd, Bltp1, Gvin5, Tmem238l, A1cf, AA986860, Aamdc, Abca12, Abcb1a, Abcc3, Abhd6, Abr, Acacb, Acadvl, Acox1, Acsf2, Adamdec1, Adcy6, Adtrp, Ahcyl2, Akr1b8,
Akt3, Alas1, Aldh1a1, Aldh1b1, Aldh3a2, Ang4, Anks4b, Ano9, Anxa2, Anxa4, Apol10a, Apol6, Apol7a, Appl1, Arhgef5, Arl1, Arl6ip1, Arrb1, Art2a, Atp5mf, Aup1, B2m, B4galnt2, Bak1, Bcl9,
Bspry, Bst2, Btnl1, Btnl2, Btnl4, Btnl5-ps, Btnl6, C130074G19Rik, C2, Cacnb3, Ca12, Ca13, Casp1, Casp4, Casp7, Cd200r2, Cd274, Cd44, Cd52, Cd74, Cd8a, Cdca3, Cdhr2, Cdhr5, Cdx2,
Ceacam1, Ceacam12, Ceacam20, Cenpb, Ces1f, Ces1g, Ces2c, Chic1, Chp1, Ciita, Ckb, Clca3a2, Clca3b, Cldn15, Clec2d, Clec2e, Clic5, Cmpk1, Coro1b, Cotl1, Cox7a2, Coxfa4, Cth, Ctnnd1, Ctss,
Cxcl11, Cxcl16, Cxcl9, Cyc1, Cyp2c55, Cyp2c65, Cyp2d26, Cyp2j6, Cyp3a13, Cystm1, Dclk1, Dcun1d4, Ddx60, Dhcr24, Dhx32, Dsc2, Dsg2, Dst, Duox2, Duoxa2, Dusp22, Ech1, Edn3, Ehhadh, Elovl6,
Emp1, Entpd5, Entrep1, Erap1, Erbb3, Erbin, Ermp1, Etl4, Exph5, F830016B08Rik, Fa2h, Fabp2, Fam117b, Fam13a, Fam162a, Fam3b, Fbxo32, Fgl2, Fkbp5, Flnb, Frk, Fryl, Gbp10, Gbp2, Gbp3,
Gbp4, Gbp6, Gbp8, Gcnt1, Gdpd3, Gipc2, Gm10052, Gm10123, Gm10275, Gm10288, Atp6-ps, Gm12250, Gm13456, Gm14586, Gm15427, Gm15501, Gvin-ps4, Gm28661, Gvin2, Gm4841, Iigp1c, Gm5431, Gm5537, Ncoa4-ps, Actr3-ps,
Gvin-ps3, Gmds, Gpd1, Gpx2, Greb1, Gsdmc2, Gsdmc3, Gss, Gtpbp2, Gucd1, Gucy2c, Gvin1, Gzma, Gzmb, H2-Aa, H2-Ab1, H2-D1, H2-DMa, H2-DMb1, H2-Eb1, H2-K1, H2-Q1, H2-Q10, H2-Q2, H2-Q4,
H2-Q6, H2-Q7, H2-T22, H2-T23, H2-T3, Hadha, Hadhb, Hck, Helz2, Hipk2, Hmgcr, Hmgcs2, Hnf4a, Hoxd8, Hsd17b11, Hspa9, Hycc1, Ido1, Ifi202b, Ifi203, Ifi204, Ifi35, Ifi44, Ifi44l, Ifi47,
Ifit1, Ifit1bl1, Ifit2, Igha, Igkc, Igkv10-96, Igtp, Iigp1, Il13ra1, Il18bp, Inf2, Inpp5j, Ipmk, Iqgap2, Irf1, Irf7, Irf8, Irgm1, Irgm2, Isg15, Isx, Itga1, Itgae, Itgb6, Itpk1,
Itprid2, Jchain, Kbtbd11, Krt18, Krt20, Krt8, L1cam, Lap3, Lgals3, Lgals3bp, Lgals9, Lgr4, Lipa, Lpin2, Lpo, Lrp1, Lrrc66, Ly6c1, Ly6a, Lyz1, Mall, Mboat1, Me1, Mep1b, Mgam,
Mgam2-ps, Mgat4c, Mgll, Mgst1, Mgst3, Mier1, Misp, Mki67, Mlkl, Mndal, Mocs2, Mpp1, Mpst, Mrpl12, Ms4a4b, Ms4a8a, mt-Atp8, mt-Co1, mt-Co3, mt-Nd3, Mtmr11, Muc13, Muc4, Myh14, Myl6,
Myl7, Mylk, Myo15b, Myo18a, Myo7b, Nadk, Naip2, Naip5, Naip6, Nampt, Ncoa7, Nectin3, Neu1, Nkain1, Nlrc5, Nlrp6, Nos2, Nox1, Nr1h4, Nr1i2, Ca1, Nr3c1, Nuak2, Nudt4, Oas1a,
Oas1g, Oas3, Oasl1, Oasl2, Ociad2, Or2v1, Optn, Oxct1, Parp12, Parp14, Parp9, Pcsk7, Pdgfc, Pfkp, Phb1, Phf11b, Phf11d, Pibf1, Pigr, Pla2g2a, Pla2g4c, Pla2g5, Plaat3, Plac8, Plcb3,
Pld1, Plet1, Plgrkt, Plpp2, Pls1, Plxnb2, Pof1b, Pparg, Prkab1, Prkar2a, Prr15l, Prss23, Prss30, Psd4, Psen1, Psmb10, Psmb8, Psmb9, Psme1, Psme2, Ptpn6, Ptprc, Ptprd, Ptprh, Ptprr,
Reg3b, Rgs13, Rnase4, Rnasel, Rnf128, Rnf213, Rpl10a-ps1, Rpl26, Rpl3-ps1, Rpl31, Rpl34, Rps14, Rps15, Rps18, Rps19, Rps2, Rps3, Rps6-ps4, Rpsa, Rrbp1, S100a10, Samd9l, Samhd1, Sass6, Scpep1,
Sdcbp2, Sectm1a, Sectm1b, Selenbp1, Selenop, Sestd1, Sgms2, Slc13a1, Slc16a1, Slc17a4, Slc22a1, Slc25a20, Slc26a2, Slc40a1, Slc5a1, Slc5a8, Slc9a2, Slfn4, Slfn5, Snx7, Sord, Sort1, Sp100, Sp140, Spats2l,
Specc1l, Sppl2a, Sptssb, Srxn1, St3gal4, Stard4, Stat1, Stat2, Stk17b, Stk25, Stra6l, Sult1d1, Suox, Taldo1, Tap1, Tap2, Tapbp, Tapbpl, Tax1bp1, Tgfbr2, Tgm2, Tgtp1, Tgtp2, Themis3, Tnfaip8l3,
Tlcd3a, Tlcd4, Tlr2, Tlr3, Tmc5, Tmcc3, Tmem171, Tmem65, Tmigd1, Tmsb10, Tmsb4x, Tmt1b, Tnfsf10, Tns4, Tppp, Tpt1-ps3, Trafd1, Trak2, Trap1, Trim12a, Trim2, Trim25, Trim31, Trim40, Trpm4,
Twf1, Uba7, Ubc, Ubd, Ube2h, Ube2l6, Ugdh, Ugt1a1, Ugt1a6a, Ugt1a6b, Ugt2b34, Upp1, Uqcrh, Utp14b, Vdr, Vil1, Vnn1, Vwa5a, Wars1, Xaf1, Xdh, Zbp1, Zc3h12d, Znfx1

Down-regulated or lower (496):
Coxfa4l3 Abce1 Ablim1 Acsm3 Actb Actg1 Actn1 Actr2 Actr3 Adam10 Adh1 Aff4 Agr2 Ahcyl1 Ahnak Ak3 Akr1a1 Akr1c14 Aldh1a3 Aldoa Amd1 Ano1 Anxa1 Anxa3 Anxa8
Api5 Aplp2 App Aqp4 Arcn1 Arf1 Arf4 Arf6 Arfgef1 Arpc2 Arpc5 Atp11b Atp12a Atp1b1 Atp2a2 Atp2a3 Atp5f1a Atp5f1c Atp5mc3 Atp5pb Atp6ap1 Atp6ap2 B3galt5 B3gnt5 B4galt1
BC005537 Bhlhe40 Bmpr2 Bnip3 Bsg Btf3 Btg1 Bzw1 C1galt1 Cab39 Calm1 Calm2 Calr Calu Canx Capn2 Capns1 Caprin1 Capza2 Cbx3 Ccnd2 Ccni Cct2 Cct4 Cct8
Cd164 Cd24a Cd55 Cd63 Cd81 Cd9 Cdc42 Cdc50a Cdc50b Cdh1 Cdkn1a Cfl1 Cggbp1 Chd9 Chmp2b Ckmt1 Clca1 Clca4a Clca4b Clcn3 Cldn4 Cltc Clu Cmas Cnbp
Cnn3 Cnot6 Col3a1 Copb1 Cox5a Cpd Crk Csde1 Csnk1a1 Ctnnb1 Ctsb Ctsd Ctsl Cttn Cxadr Cxcl5 Nopchap1 Dazap2 Dcn Ddx3x Ddx5 Ddx6 Dhx15 Dhx9 Dmbt1
Dnaja1 Dnajc10 Dsp Dstn Dynll1 Eef1a1 Eef1b2 Eef1g Eef2 Egln3 Ehf Eif1 Eif2s3x Eif3a Eif3e Eif4a1 Eif4a2 Eif4b Eif4g2 Eif5 Eps8 Esd Ets2 F11r F3
Fam120a Fam3d Far1 Fcgbp Fn1 Fnbp1l Fth1 G3bp2 Gapdh Gbp2b Gda Gdi2 Gfpt1 Ggh Glul Gm15459 Gm15500 Gm28438 Gm29216 Gm7536 Gm8355 GM9864 Gna14 Gne Gng12
Gng5 Golm1 Gpr137b Gprc5a Gsdmc4 Gsta1 Gsta4 Gsto1 H2az1 H3f3a H3f3b Hdac2 Hdgf Hif1a Higd1a Hmgb1 Hmgn1 Hnrnpa1 Hnrnpa2b1 Hnrnpa3 Hnrnpab Hnrnpc Hnrnpf Hnrnph1 Hnrnpk
Hnrnpu Hnrnpul2 Hsp90aa1 Hsp90ab1 Hsp90b1 Hspa4 Hspa5 Hspa8 Hspd1 Ifitm3 Il18 Il1rl1 Ipo7 Iqgap1 Itga6 Itgav Itgb1 Itln1 Itm2b Ivns1abp Kif5b Kitl Klf3 Klf6 Klk1
Kpnb1 Kras Krt19 Krt7 Lama3 Lamb3 Lamc2 Lamp1 Lamp2 Laptm4a Lars2 Ldha Lgals4 Lima1 Lin7c Litaf Ly6e Ly6g Lypd8 Mal2 Maoa Mapk1 Mapk1ip1l Marcksl1 Mat2a
Mcl1 Metap2 Mgat4a Miga1 Mmp10 Mmp13 Morf4l1 Morf4l2 Mrfap1 mt-Atp6 mt-Co2 mt-Cytb mt-Nd1 mt-Nd2 mt-Nd4 mt-Nd6 Mtpn Muc2 Muc17 Myl12b Naca Nans Nap1l1 Nckap1 Ndrg1
Nedd4 Net1 Nkd1 Noct Nono Npc2 Npm1 Ca2 Nt5e Nucleolin P4hb Pabpc1 Pafah1b1 Paics Pam Parm1 Pcbp2 Pde9a Pdia3 Pea15a Pfn1 Pgam1 Pgk1 Pglyrp1 Picalm
Pitpna Plat Plp2 Pls3 Plscr1 Pmepa1 Pmp22 Pnliprp2 Ppa1 Ppia Ppp1cb Ppp2ca Ppp2cb Prdx1 Prdx6 Prkacb Prkar1a Prox1 Psme4 Ptbp3 Pten Ptges3 Ptgs2 Ptma Ptn
Ptp4a1 Ptp4a2 Pum2 Purb Rab10 Rab11a Rab14 Rab18 Rab1a Rab2a Rab3gap1 Rab6a Rac1 Ranbp2 Rap1b Rbbp4 Rbm3 Rbm39 Rdh10 Reg4 Rhob Rnf11 Rnf149 RP24-560O24 Rpl10
Rpl14 Rpl17 Rpl23 Rpl23a-ps3 Rpl3 Rpl39 Rpl6 Rpl7 Rps11 Rps13-ps1 Rps16 Rps2-ps10 Rps24 Rps3a2 Rps4x Rps6 Rps6ka3 Rps8 Rtn3 S100a11 S100a14 S100a16 S100a6 Saa1 Scd2
Sdc1 Sdcbp Selenot Serbp1 Serinc1 Serinc3 Serp1 Serpinb1a Serpinb6a Set Sf3b1 Sfpq Sh3bgrl Skap2 Skp1 Slc12a2 Slc25a3 Slc25a5 Slc26a3 Slc30a2 Slc31a1 Slc35a1 Slc35a3 Slc38a2 Slc38a6
Slc4a7 Slc60a1 Slc6a14 Slc6a8 Slmap Smarca5 Smpdl3a Snx5 Sox4 Sparc Spink1 Spink4 Spock2 Sprr2a1 Sprr2a2 Sprr2a3 Sqor Srsf1 Srsf10 Srsf2 Srsf3 Srsf6 Ssb Ssr1 Ssr3
St3gal6 St6galnac6 Stt3a Sult1b1 Sumo2 Sval1 Syncrip Sypl1 Tceal9 Tcf4 Tcp1 Tes Tfcp2l1 Tfrc Tgoln1 Thbs1 Thbs2 Timp3 Tm4sf20 Tm9sf2 Tm9sf3 Tmed2 Tmed7 Tmem45b Tmem59
Tmem64 Tmod3 Tmprss2 Tnfrsf11b Tnks2 Tnpo1 Tns3 Top1 Top2b Tpd52 Tpm3 Tpm4 Tpt1 Tra2b Trip12 Trp53inp1 Tsc22d1 Tspan12 Tspan3 Txn1 Txndc5 Txnip Txnrd1 Ube2d3 Ube2n
Vapa Vcp Vdac1 Vdac2 Vim Vmp1 Wdr26 Wfdc18 Wif1 Xbp1 Ywhab Ywhae Ywhah Ywhaq Ywhaz Zc3h11a Zdhhc13 Zfand5 Zfp207 Zfp706 Zg16
